Set: Azithromycin-225 mg/kg in Water-Rat-Kidney-3d
Species: Rattus norvegicus
Database: Enrichr library DrugMatrix
Set type: genes differentially expressed in rat or human cells and tissues after a compound
Resource: https://ntp.niehs.nih.gov/drugmatrix/

Up-regulated or higher (314):
Aadat, Abhd14a, Acadm, Acads, Acp2, Acp5, Acss2, Acta1, Acy1, Adam15, Adh1c, Agpat1, Aifm1, Akr1a1, Akr7a3, Alad, Alb, Aldh3a2, Aldh6a1, Amfr, Anapc5, Ankrd13c, Ankrd46, Ap2m1, Apoa1,
Apoc1, Apoo, Arl2bp, Aspg, Atp13a1, Atp1b1, Atp5f1a, Atp5po, Atp6ap2, Bckdhb, Bckdk, Bdh2, Bkgd, Bpnt1, Bri3, Btbd2, Btf3, Bud31, C13h1orf115, C17h6orf62-ps1, C1qbp, Ca3, Calm3, Camk2n1, Cavin3,
Cbx6, Ccni, Cd74, Cdhr5, Cdv3l1, Cfl1, Chmp6, Ciapin1, Cib1, Cisd1, Cisd3, Clcc1, Clp1, Cmtr1, Cnppd1, Coa5, Copz1, Cox5a, Cpt1a, Crat, Crtap, Csde1, Ctdsp1, Cul3, Cxcl12,
Cyp2e1, Cyp4a8, Dab2ip, Dcxr, Ddx27, Ddx6, Dgat2, Dio1, Dpp4, Dus1l, Dynll1, Dynll2, Echdc2, Echs1, Eci3, Eef1b2, Eef1g, Eef2, Eif4g2, Elovl1, Emc3, Enpep, Entpd4, Esd, Exosc5,
Ezr, Fabp1, Fam98a, Fbxo9, Fcgrt, Fh, Fmo1, Fn3k, Ftcd, Furin, Gabarap, Gal, Galm, Galnt2, Gars1, Gbe1, Gc, Gclc, Ggh, Glb1, Glul, Gp2, Gpat4, Gpx3, Grhpr,
Grn, Gstt3, Gusb, Hao2, Hdac6, Hmgn1, Hp, Hspa8, Hspb6, Ibsp, Il33, Ip6k1, Itm2c, Itpa, Ivns1abp, Jagn1, Kctd6, Kdelr1, Kiaa1191, Klf9, Pnp, Kmt5a, Lamp1, Lamtor2, Larp4b,
Ldhb, Lgals3bp, Lhpp, Lmbrd1, LOC100125365, Lrp2, Lrpap1, Lrrc42, Lypla2, Man2c1, Mdh1, Med20, Med25, Mfn2, Mgat4b, Mgp, Mmp14, Mogs, Mpp1, Mpst, Mrfap1, Mrpl11, Mrpl28, Mrpl32, Msl2,
Msrb1, Mtarc2, Mtmr4, Myl11, Napa, Nat8f3, Ncbp1, Ndufa3, Ndufaf8, Ndufb5, Ndufb7, Ndufs7, Nfib, Nherf1, Nit1, Nme3, Nob1, Nomo1, Nop53, Nr2f2, Odc1, Oplah, Osbpl9, Osgin1, Pacc1,
Pah, Park7, Pccb, Pck1, Pdia3, Pgam1, Pgcka1, Pitpnb, Pklr, Plbd2, Plcg1, Plpbp, Plpp3, Pmm2, Pmpca, Ppp1r1b, Ppp2ca, Prelid1, Prlr, Prr14l, Psenen, Psmc1, Psmd2, Psmd6, Ptpn11,
Ptpro, Pts, Pxmp4, Pyroxd2, Qki, Rab11fip5, Rack1, Rbbp7, Rbis, Rbpms2, Rere, RGD1563521, Rnase4, Rnpep, Rpl29, Rpl6, Rps3a, Rps6, Rps8, RT1-Da, Rufy1, Samm50, Septin4, Serp1, Serpina3c,
Serpina3n, Sert1, Sf3b2, Sgta, Slc17a5, Slc19a1, Slc22a1, Slc22a18, Slc25a10, Slc25a30, Slc3a1, Slc4a4, Slc6a18, Slc6a8, Slc7a12, Slc9a3, Slco2b1, Smad5, Smpd1, Snn, Snrpel1, Sod1, Sparc, Spats2, Sptbn1,
Src, St3gal6, Sumo3, Swi5, Sypl1, Taldo1, Tcp1, Tle5, Tm9sf2, Tmed10, Tmed9, Tmem134, Tmem150a, Tmem167b, Tmem176a, Tmem183a, Tmlhe, Tnni2, Tnpo3, Tns1, Trappc1, Trappc2l, Tst, Tyro3, Uck1,
Umod, Upb1, Uqcrc2, Urod, Uso1, Usp2, Utp3, Wbp2, Wdfy1, Wdr1, Wdr13, Xpo7, Xylb, Ybx3

Down-regulated or lower (286):
Abhd14b Abhd17c Acadl Acsl3 Acsm2 Acta2 Adamts1 Adi1 Adora3 Adss2 Akap12 Akr1b1 Akt1 Alas2 Anp32a Anpep Anxa1 Anxa5 Apcs Arf4 Arl6ip5 Atf3 Atp5f1c Atp5f1d Atp5mc1
Atp5pb Atp6v0e2 Atp6v1f B3galnt1 Banf1 Bex3 Bmal1 Bnip3l Bola3 Bsg Btg2 C10h5orf15 C18h18orf32 C5h1orf210 Calm2 Canx Capn15 Cbr4 Ccl2 Ccn2 Ccng1 Cdh1 Cdk1 Cebpd Chchd3
Cldn3 Cltc Cltrn Cmbl Cmpk1 Col4a5 Comt Cotl1 Cpeb4 Cryab Crym Cryz Csrp1 Cstb Cth Ctla2a Ctsh Ctsl Cxxc5 Cycs Dao Ddit4l Decr1 Defb1 Dennd5a
Depp1 Diaph1 Dnpep Dpp7 Dram2 Dstn Dusp11 Dusp7 Eif5 Eln Ermp1 Etnk1 Ewsr1 Fat1 Fermt2 Fgf9 Flna Folr1 Fos Fth1 Fxyd2 G6pc1 Gadd45a Gatm Gclm
Gdi2 Gem Ghdc Glmp Glod5 Gpm6a Grpel1 Gsta2 Gstp1 H1f0 Hadh Hmga2 Hmgb1 Hmox1 Hoga1 Hrg Hspa5 Hspe1 Iah1 Id3 Ifrd1 Igfbp5 Inhbe Inpp5f Irf2bpl
Isyna1 Itgb1 Jun Junb Kank1 Kdm5b Khk Kifc1 Klf4 Krt7 Lactb2 Lamp2 Ldhal1 LOC690109 Lsm14a Luc7l2 Lyz2 Maged2 Mal2 Map4k3 Micos10 Mmp2 Mpc1 Mrpl16 Mrpl53
Mrpl9 Mrps33 Mrps5 Msmo1 Mxd4 Myadm Myh9 Ndel1 Ndfip1 Ndrg1 Ndufa5 Ndufb10 Ndufb8 Ndufs2 Ndufv2 Nedd4l Nek7 Nid2 Nipsnap1 Nlgn2 Nme2 Nnt Nptxr Nrep Pabir1
Papss1 Pdzk1ip1 Pecr Per1 Pfdn1 Pgk1 Plat Plekha1 Pmvk Pnrc1 Popdc2 Ppfibp1 Ppp1ca Ppp1cb Ppp4r3a Prdx1 Prodh2 Prp2 Psat1 Psmb7 Psph Rab17 Ran Rarres2 Rbm39
Rbp1 Retreg1 Rexo2 RGD1561181 RGD1565157 Rhoc Rin2 Rnf5 Rpl10 Rpl10a Rpl12 Rpl32 Rpl35a Rpl39 Rps11 Rps15 Rps17 Rps19 Rps20 Rpsa S100a1 S100a16 S100a4 Sars1 Sc5d
Scn4a Sdhd Sec23b Selenof Selenop Sephs1 Serf2 Slc16a1 Slc22a12 Slc38a2 Slc66a2 Smim7 Sod2 Sorbs1 Spp1 Srsf11 Srxn1 Ssr2 Stat3 Stmp1 Tacr1 Tagln Tagln2 Tbca Tceal9
Tes Tff3 Tfrc Tgm2 Timm23 Tle2 Tmed2 Tmem14c Tmem252 Tnfrsf12a Tnfsf12 Tpcn1 Tpm4 Tpt1 Trim35 Trir Tsc22d1 Tsen34 Tsku Tspan12 Tuba1b Tubb4b Txn1 Txnip Uqcc2
Uqcrh Use1 Vdac2 Vegfa Vmp1 Vps29 Vps51 Wls Zeb1 Zfp36 Zfp36l1
